CPD001 MCF7 6H-chlormezanone-10.0
Homo sapiens, Enrichr library LINCS L1000 Chem Pert

Set type: genes differentially expressed after treatment with a drug or compound
Resource: https://clue.io/

Up-regulated or higher (18):
- AKR1C1 (aldo-keto reductase family 1 member C1)
- APOC4 (apolipoprotein C4)
- ASGR2 (asialoglycoprotein receptor 2)
- ASH1L (ASH1 like histone lysine methyltransferase)
- ASMT (acetylserotonin O-methyltransferase)
- BRCA2 (BRCA2 DNA repair associated)
- CACNA1I (calcium voltage-gated channel subunit alpha1 I)
- CEP104 (centrosomal protein 104)
- COX7A2 (cytochrome c oxidase subunit 7A2)
- CRY2 (cryptochrome circadian regulator 2)
- DDR2 (discoidin domain receptor tyrosine kinase 2)
- ERG (ETS transcription factor ERG)
- GNAI3 (G protein subunit alpha i3)
- LEPR (leptin receptor)
- NRIP1 (nuclear receptor interacting protein 1)
- RAB27A (RAB27A, member RAS oncogene family)
- SHTN1 (shootin 1)
- TNFAIP1 (TNF alpha induced protein 1)

Down-regulated or lower (31):
- ADM (adrenomedullin)
- ADRB2 (adrenoceptor beta 2)
- ADSS2 (adenylosuccinate synthase 2)
- ALDH3B1 (aldehyde dehydrogenase 3 family member B1)
- ALPK1 (alpha kinase 1)
- AOX1 (aldehyde oxidase 1)
- ARHGEF18 (Rho/Rac guanine nucleotide exchange factor 18)
- ARMH3 (armadillo like helical domain containing 3)
- ASB4 (ankyrin repeat and SOCS box containing 4)
- BMAL1 (basic helix-loop-helix ARNT like 1)
- CBX8 (chromobox 8)
- CCL22 (C-C motif chemokine ligand 22)
- CD7 (CD7 molecule)
- COPS7B (COP9 signalosome subunit 7B)
- COPS8 (COP9 signalosome subunit 8)
- CREBBP (CREB binding lysine acetyltransferase)
- DUSP3 (dual specificity phosphatase 3)
- FRZB (frizzled related protein)
- HUS1 (HUS1 checkpoint clamp component)
- IL16 (interleukin 16)
- LPAR2 (lysophosphatidic acid receptor 2)
- MAP2K7 (mitogen-activated protein kinase kinase 7)
- MAPKAPK5 (MAPK activated protein kinase 5)
- NPEPL1 (aminopeptidase like 1)
- PCMT1 (protein-L-isoaspartate (D-aspartate) O-methyltransferase)
- POU4F2 (POU class 4 homeobox 2)
- TICAM1 (TIR domain containing adaptor molecule 1)
- TMCO1 (transmembrane and coiled-coil domains 1)
- WNT7A (Wnt family member 7A)
- WSB2 (WD repeat and SOCS box containing 2)
- XK (X-linked Kx blood group antigen, Kell and VPS13A binding protein)
